Organism: Homo sapiens
Source: Enrichr library L1000 Kinase and GPCR Perturbations
Set type: genes differentially expressed after knockdown, knockout, mutation or overexpression of the named gene
Resource: https://clue.io/

Up-regulated or higher (300):
ZNF440, TJAP1, EHD2, PCDHA6, RPL29, TTC22, NPBWR2, PYHIN1, ZNF3, RBM26, CC2D1A, ARHGEF38, PTTG2, GPR75, ZNF550, ATPAF2, OR10H3, RPL3, ZNF780B, SLC26A3, ATF2, JMJD6, ZSWIM1, LRIT1, PCDHGB6,
KLHL18, CYP19A1, ZNF500, B3GALT5, SCUBE3, HTR1F, SAFB2, MYBBP1A, ADAMTS12, CRYBG2, TNR, SIK3, LRRFIP1, MYO3A, ZKSCAN8, RPL13A, DEFB126, PCDH11X, ZNF814, MC5R, NOX3, CHST5, NABP1, RNF167, ZNF407,
LOC647070, COL4A6, RELA, COL4A3, TCL6, GARNL3, ZNF287, HNF4G, PKD2L2, SART1, PRDM5, EDA, MTRF1L, TPT1, SCAF8, PABPC1, RBM12B-AS1, C1orf35, NXPE4, SFSWAP, PPP4R2, LY9, LOC100127886, PTPN22, PPEF2,
MAU2, CRHR2, RARS2, HESX1, ANKRD40CL, ESR2, AFDN, IL19, ZNF460, NMUR1, MFNG, ALPG, TMEM120B, CDC14A, CTC1, ATF7IP, RPS3A, FLCN, BTRC, SPTBN2, AGFG2, AP4E1, CNOT4, LCOR, MAGEB3,
ACVRL1, CES2, ZBP1, ERN2, LINC00474, LY6G6E, GPX5, IGF2R, MMRN2, NUP214, ABCC10, TMEM209, PIN1P1, MCFD2, CNNM2, SH2D3C, ZNF675, MYEF2, FCGR1A, PSG11, FLJ21369, TNFRSF11A, JPH2, NCKIPSD, VWA8,
GNRH1, SLC25A21, ZNF695, CHRNB4, MYO1C, NCAM1, PPBPP2, CYSLTR1, GPLD1, SLC13A2, MEGF8, SYPL1, BFSP2, AFF4, FTL, POM121L2, NXF2, FBXO11, VPS50, ZNF154, FLT3LG, SMG7, SEMA3B, CPEB3, GGA3,
SRF, SLC6A20, ZNF343, GPT, LYPLA2P1, HECW1, TRAV8-3, INTS9, SIRT7, PLA2R1, EFR3B, WAPL, ALLC, TNS2, ADPRH, C5AR2, ZNF614, ASAP3, GABRQ, SERINC3, LIMS2, GVINP1, TEX41, UBOX5, SUGP1,
ZFP36L1, AFAP1, S100G, RECK, CCR4, PIWIL2, DIPK2B, SLC28A2, GUCY2D, MUS81, ANP32CP, DOCK6, AMELY, KRTAP5-8, HCN4, DOCK9, USP53, SCN8A, LOC730227, ZNF480, CYP11A1, ZNF208, OR11A1, P2RY1, LAMC3,
PSORS1C1, ATXN8OS, TAAR2, WNT1, KIAA1654, PLXNA2, GTF2F1, CLCN6, CTDSPL, ADTRP, CCT8L2, GOSR2, TAF7L, DRD3, OR2W1, TRBV10-2, ATP6V0A2, RPL11, URB1, PDE6B, MCM3AP, OR3A1, EPB41L5, ARHGEF15, RPL17,
OR7A17, SLC4A10, HR44, STAM2, ZNF770, PPIL2, AMBRA1, CHRNB3, HHLA1, NSFL1C, GOLGA6A, PDE12, IL36R, PDE7B, INE1, L3MBTL1, DKFZP434C153, SPTBN5, EMC1, MMS19, CASP10, TACR3, GNRHR, HUWE1, CCR6,
MYCT1, RASSF7, RALGPS2, ADAMTS6, LINC00588, ZNF674, TREML2, FAM184A, CD40LG, ZNF273, AGRP, POFUT2, R3HCC1L, CELSR1, ZNF334, OSBPL10, CCDC88C, DNAH2, TRPC1, CMKLR2, RPL12, PTPRJ, ZNF80, MECOM, RNF185,
IKZF1, CCR8, HES2, BTBD18, GTPBP1, PCDH11Y, EFCC1, TAS2R16, CNOT2, SLC38A7, EEF2, SMG6, RPL35A, KLRG1, AVPR1A, TUBA1B, FAM204A, HBB, PDPR, LINC01558, PIK3C3, CELF1, SEMA4F, LRRC31, POU2F1

Down-regulated or lower (300):
ZNF646 PGK2 ACTG1 DHRS7B TLE6 FNDC8 HLCS POU3F1 EPM2A LMAN1L NPHP4 CACNA1S CARD14 RXFP3 DIO3 UBE3C RSPH14 SLC19A4P CELA2B PRSS1 MTHFS KLF17P1 SAMD14 LOC100505870 AGAP2
BTBD8 KIF24 POLG KCND1 FGF16 PIGC HOXA2 CELA3B KRTAP5-9 BRD7P3 CELA2A PNLIPRP1 HAND2 ERC2-IT1 CHAF1B MYH1 MEPE CCIN LOC80054 CYP2A7P1 RIBC2 USP49 RRH HNRNPA3P1 CPN1
SCN2B KRTAP1-3 SLC66A1 B9D1 TAS2R9 KPLCE AKAP1 PYGO1 JAK3 GOLGA8G ADRB3 PSD MYL10 PAX3 S100A5 MMP16 BRF1 SEPTIN11 SSH1 TYMS TULP1 SSNA1 COIL GPR135 PPP1R2C
EMX1 MNX1 ASIC2 RBBP9 FCN2 ADCK2 IRS4 MAGEC2 TNNI3K XIST ATMIN LDB3 KIFC3 ASIC1 TWF1 IGHG1 FOXN3-AS2 CT62 RYK ETV3 TRIM17 SYDE1 SOS2 CDKN2D MEAK7
OR2H2 CLUL1 RFX2 NAA50 WNT8B FAM182B LOC100287483 SLC22A7 CELA3A GJD2 DPF1 CEMP1 REG1CP GAST DKKL1 PPY GJA8 ADAMTSL2 ZNF197 KRT83 OR1G1 GNAT3 RGS6 C11orf16 GIPR
PHF24 MYH15 EIF3E FAM186A THAP3 GML EFCAB11 DLEC1 GLRA3 KCNMB2 RAB3IL1 PDIA2 HTR3B HOXB8 PPP1R3A HTR6 MLLT10 IAPP FRMPD4 SLC18A1 PLA2G2F CORT OTUD7B RHO C13ORF41
KRT8 SPRYD7 CRYGD UCP3 OR1A1 H1-1 OR1E1 CEP295 ADAM5 BMP8A SLC34A1 PRPS1L1 GPR162 UBE2A AGTPBP1 RPL34 CFAP46 ISCA1 UPK3A KRT9 SLC5A2 SH3BP1 PRKRA PDZD7 CEP97
OPRL1 MAML3 HGC6.3 RAB40AL OR3A2 GABRR2 SHANK1 OCLM TUBB7P ID2B MYL3 LFNG CTRC C3orf36 ZNF362 CACNA1I RPAP2 ZNF324B QTMAN CDK13 MTFR1 MKRN2 GRM8 ENTPD2 TFAP4
TAF1 CHRD LOC100130741 CPA1 KIAA0319 SAA3P CDH8 RAVER2 ZIC4 DDR1-DT WAS TMF1 USP22 FBXO22 CNGB3 TBX1 SYN3 NCR1 PAX4 PRDM8 CYP2A13 LOC100507284 MYF6 CCT6B TAS2R10
HCRTR2 PRKACG CCDC57 LINC02249 KCNH4 ODF1 CLCN1 STMN3 SIRT5 KCNH1 POU2F2 LMO1 LILRB3 UGP2 CPLX2 ANKS1B MAPK11 NKX6-1 TRMO CDK3 PACC1 RPS16 GRIK5 POU4F2 RFX3
ZFP64 ADAM30 PNLIP FGF23 HABP4 UNC93A SIRPB1 FBXW10B PKD1L1-AS1 OR7A5 SGCD SERGEF LPAL2 TEX13A KCNA6 LPCAT3 NRL TRMT9B XIAP CLPS RCVRN KRT35 IRGC CRYGC NR6A1
INS CACNG5 ZNF235 RARB HUNK POU6F2 PPIL6 ZMYM6 TBR1 TACR1 LOC644450 GSTZ1 CTRB2 CFAP410 ZNF384 ANKRD36BP2 PRDM9 PPIA DGCR5 GEMIN8 ADAM20 HDAC2 MTMR8 TMEM11 NDUFAF5

Gene list: CDK7 knockdown 96h MCF7
